# CPC007 PC3 24H-t5323840-10.0

Organism: Homo sapiens
Source: Enrichr library LINCS L1000 Chem Pert
Set type: genes differentially expressed after treatment with a drug or compound
Resource: https://clue.io/

Up-regulated or higher (68):
- CDHR1 (cadherin related family member 1)
- ZNF83 (zinc finger protein 83)
- ZWILCH (zwilch kinetochore protein)
- BTN3A2 (butyrophilin subfamily 3 member A2)
- TATDN2 (TatD DNase domain containing 2)
- BNC2 (basonuclin zinc finger protein 2)
- ARG2 (arginase 2)
- HLTF (helicase like transcription factor)
- IGF2BP2 (insulin like growth factor 2 mRNA binding protein 2)
- AOX1 (aldehyde oxidase 1)
- PRDX1 (peroxiredoxin 1)
- GAPDH (glyceraldehyde-3-phosphate dehydrogenase)
- CARMIL1 (capping protein regulator and myosin 1 linker 1)
- HDGFL3 (HDGF like 3)
- DCAF11 (DDB1 and CUL4 associated factor 11)
- PTK2B (protein tyrosine kinase 2 beta)
- PARD3 (par-3 family cell polarity regulator)
- ATP6V1E1 (ATPase H+ transporting V1 subunit E1)
- KIF2C (kinesin family member 2C)
- ZNF91 (zinc finger protein 91)
- APMAP (adipocyte plasma membrane associated protein)
- ITIH4 (inter-alpha-trypsin inhibitor heavy chain 4)
- KDM4A (lysine demethylase 4A)
- HLF (HLF transcription factor, PAR bZIP family member)
- C6orf62 (chromosome 6 open reading frame 62)
- IFNA2 (interferon alpha 2)
- PSMB5 (proteasome 20S subunit beta 5)
- TMEM132A (transmembrane protein 132A)
- CCHCR1 (coiled-coil alpha-helical rod protein 1)
- APOE (apolipoprotein E)
- KRT16 (keratin 16)
- DTL (denticleless E3 ubiquitin protein ligase adapter)
- CDKN2D (cyclin dependent kinase inhibitor 2D)
- ST6GALNAC2 (ST6 N-acetylgalactosaminide alpha-2,6-sialyltransferase 2)
- AKT1 (AKT serine/threonine kinase 1)
- FGF14 (fibroblast growth factor 14)
- NPM1 (nucleophosmin 1)
- ZWINT (ZW10 interacting kinetochore protein)
- KHK (ketohexokinase)
- ADH5 (alcohol dehydrogenase 5 (class III), chi polypeptide)
- CCDC85B (coiled-coil domain containing 85B)
- EXO5 (exonuclease 5)
- NRG1 (neuregulin 1)
- DNAI2 (dynein axonemal intermediate chain 2)
- RAB11FIP2 (RAB11 family interacting protein 2)
- ARHGAP6 (Rho GTPase activating protein 6)
- ZNF862 (zinc finger protein 862)
- CBLL1 (Cbl proto-oncogene like 1)
- AGO2 (argonaute RISC catalytic component 2)
- ITCH (itchy E3 ubiquitin protein ligase)
- BBS4 (Bardet-Biedl syndrome 4)
- ERLIN1 (ER lipid raft associated 1)
- TRPM3 (transient receptor potential cation channel subfamily M member 3)
- SMC1A (structural maintenance of chromosomes 1A)
- AMDHD2 (amidohydrolase domain containing 2)
- ASMTL (acetylserotonin O-methyltransferase like)
- PHKB (phosphorylase kinase regulatory subunit beta)
- RNGTT (RNA guanylyltransferase and 5'-phosphatase)
- HLA-DRA (major histocompatibility complex, class II, DR alpha)
- NUP214 (nucleoporin 214)
- C1orf56 (chromosome 1 open reading frame 56)
- PDE4A (phosphodiesterase 4A)
- CSTF2 (cleavage stimulation factor subunit 2)
- HEBP1 (heme binding protein 1)
- VAV3 (vav guanine nucleotide exchange factor 3)
- PPP6R1 (protein phosphatase 6 regulatory subunit 1)
- TRAF5 (TNF receptor associated factor 5)
- ABI2 (abl interactor 2)

Down-regulated or lower (46):
PTBP2, FAM234B, PMP22, KIFBP, NPBWR2, STX1A, ZMIZ1, AAGAB, HCN2, ITGB3, RAB27A, EPHA3, AURKA, ST3GAL6, NR2F6, HBB, DPF2, DCAF7, SLC5A6, CD7, GFAP, SHC1, ABHD11, CLPP, ITPR1,
APBB2, BICC1, RARB, MLLT11, ATP9A, QTGAL, PMPCA, IFT81, CPNE6, APOBEC1, EPS8, HDAC6, SATB1, NAV2, CA4, ARHGAP25, ADGRB3, ARHGAP33, PLS1, PNLIPRP2, XK
